Gene set: CPC007 HT29 6H-ag14361-10.0
Species: Homo sapiens
Database: Enrichr library LINCS L1000 Chem Pert
Set type: genes differentially expressed after treatment with a drug or compound
Resource: https://clue.io/

Up-regulated or higher (14):
- PRDM4 (PR/SET domain 4)
- RASGRF1 (Ras protein specific guanine nucleotide releasing factor 1)
- NOL3 (nucleolar protein 3)
- ABCC8 (ATP binding cassette subfamily C member 8)
- PYY (peptide YY)
- ICAM1 (intercellular adhesion molecule 1)
- NR4A2 (nuclear receptor subfamily 4 group A member 2)
- NXT1 (nuclear transport factor 2 like export factor 1)
- EDAR (ectodysplasin A receptor)
- DOCK6 (dedicator of cytokinesis 6)
- PTMA (prothymosin alpha)
- HOXA10 (homeobox A10)
- PIGF (phosphatidylinositol glycan anchor biosynthesis class F)
- PRKCI (protein kinase C iota)

Down-regulated or lower (17):
ADAMTS7, ALDH4A1, AMZ2, ASGR2, BECN1, BEND5, C1orf159, CCDC144A, CCL22, CDC14B, ENPP1, HLA-DRA, IL6ST, OXCT1, RBKS, RPIA, SATB1
